Organism: Homo sapiens
Source: Harmonizome dataset LINCS L1000 CMAP Chemical Perturbation Consensus Signatures
Set type: small molecule perturbation
Association: gene-small molecule associations by differential expression of gene following small molecule perturbation
Measurement: gene expression by L1000 assay

Increased expression (216):
AP1M2, ATP11B, TNFRSF17, RABIF, KCNMA1, COL8A1, SERBP1, COL4A1, PPFIA4, SYN3, AICDA, GFI1B, KANK1, MLLT3, HIGD2A, CSDC2, MAGEA4, PRR16, SCARF1, EIF3D, STK38L, ROR1, P2RY2, NUDT15, PSG9,
ATXN10, MAPK1IP1L, DESI1, TBC1D22B, DHPS, FUT8, TOPORS, SLAMF7, ZNF146, GTF2F2, IL17A, CXCL5, SKIC3, SLITRK3, PSG3, SLC9A7, NABP1, TULP2, FBXO28, PLAA, CDH13, CNR1, SLC12A6, ZBTB38, GYPA,
CNNM1, OLFML2A, ZBED4, UCP1, YWHAE, LCP2, ECSIT, ERBB4, MZB1, CDKL1, TOR4A, GAST, PTPN4, FUT1, FBXW11, GJD2, RBM8A, FKRP, ZNF74, ARHGAP26, TES, SNTB1, DNAAF2, TLN1, CD300A,
KLF1, CNPY3, CTPS1, GBP1, MS4A2, LNPEP, YARS1, KEL, USP32P2, FAM193B, SYNJ2, FST, WDR74, KCNA3, ATF7IP, COL4A2, RPL23AP7, HTR6, SNHG3, MYBPH, FOXE1, SNU13, RAD23A, TESPA1, RUNX2,
PRMT2IP, DDX47, LRRC47, GNPAT, COX10, PSORS1C1, IPCEF1, PRL, EIF2D, LRRC8D, ISG20L2, DHFR, RFX7, PSG6, STAT1, AKT2, KCNJ14, EDEM3, IL2RB, GLRA3, FLI1, EMC1, HAUS6, ASIC3, FOXE3,
CTNND1, AOX1, UBE2J1, GADD45A, CBLC, TAF7, SPDL1, PIK3R2, USP24, HCRTR1, MYH8, QTRT1, DPP4, TSPAN2, WIZ, IL4R, TMEM147, TCP10L3, HIPK3, ZNF132, HNRNPA3P1, CST2, TNFSF15, CDC42EP1, DLEU1,
ADAMTS7, HBS1L, DRD1, AUNIP, FGF7, CITED2, CHRM3, SLCO1B3, RAC2, ANGPT1, TSPAN12, CSNK1G1, SSBP3, CCDC198, GYPC, CSF2, SPG21, PURG, SAMHD1, DYSF, TTC4, GRAMD2B, BCLAF1, JCAD, ALOX5AP,
GAS6, ADAMTSL3, SULF1, GCDH, UBE2Q1, ZIC3, ARHGAP22, PTPRJ, IVNS1ABP, MAP2K2, SMG1, NID1, INAVA, ADSL, BCL11A, ALDH1B1, DDX41, PSG2, GREM1, USP25, STAP2, DOCK9, GVINP1, KDM5B, SRRM1,
OR6A2, HSPA9, EIF2B3, ADAM19, LARS1, IL4, CDC27, WDHD1, TLR7, SMG7-AS1, ECHDC1, AP4E1, NACA2, IBTK, ZNF345, ALAD

Decreased expression (230):
WIF1 ATP6V0B CHMP6 NAAA AKT1 SOBP LSM5 GLB1 LSM6 TIMM17B NUP93 TIMP2 HAT1 MAD2L1BP CIRBP ORMDL2 MBD1 DCLRE1C LYRM9 CADM1 ANPEP PDK3 ZFHX2 TMT1A CLEC10A
PHKG2 IL1R1 NPAT PQBP1 HOXC4 XPNPEP1 CIB1 CITED1 MXD3 ARF5 PRKAG1 HADHA TP53TG1 CIDEA ADCY1 NUDT18 SEMA4F PANK2 SFXN3 IGFLR1 BCAP31 MAGEL2 MFAP4 MAP3K12 CIDEC
P3H4 ACADS H3-3B CLN8 ASCC1 KCNK1 BIN3 MT1F TRAPPC4 CD209 POR PDCD6 MX2 RNFT2 MEAF6 PDGFRL MT1M DYNLRB1 ABHD3 RAMP1 CFH SS18L2 GPR153 CRIP1 MAFB
NDUFB11 ECHS1 SNRPG ATP6V1H DLX2 GAS7 SGPL1 GARRE1 SMO PLGRKT IFT52 C1QL1 GOLM1 PNMA2 IGF1 F3 PPP4R4 LRRFIP2 NAT1 ADGRG2 KIF5C TGFB3 CA5B FAM174B F13A1
GAA LRCH4 EIF4E2 GPR137B UBE2V1 MCUR1 GREB1 CBR3 KCTD9 DCP1A HCCS SNHG32 CCT6B SEC24C SIVA1 TPPP3 SLC35D2 AQP7 LCMT1 CBFA2T2 RPA3 COASY ACACB CYB561 DNPEP
WBP1L NFU1 CFI HDAC4 TMUB2 ARL3 H2AC13 MTUS1 TNKS2 H2AC14 AKR1C1 SPINT3 SLIT1 PGR CPS1 DHRS2 CHRNA10 LAGE3 NSG2 PER2 OASL CACNA1G MMD PEX2 SEC11A
GLT8D2 CEP131 SLC16A6 PARP12 TEX264 PRKACB COQ8A ABAT SPAG11B IL22 C2orf72 PRR13 PNLIPRP1 PSME3IP1 NGRN SLC15A1 MAP3K3 SP110 DOCK1 UBFD1 MRTFB CFD CUTC NUP107 DCLRE1A
SLC35E3 NDUFB8 PLA2G2D SLC35H1 HOXC5 C6orf47 HGSNAT LYRM1 ATP6V0E2 TCAP KLHDC4 CAMKV GJA4 PCSK1N TMEM164 CPE ZNF586 BUD23 PPIH TRAFD1 POP5 COL9A3 WNT11 GAREM1 PLA2G2A
CLCN7 PSTPIP1 PIK3C2B MPPE1 CDS2 CAPN3 CFAP69 AP3S2 MATN4 PCOLCE2 BTRC ADIRF UNC50 ZNF510 FOLR2 CASP4 COL14A1 PXMP2 RNASE1 IP6K2 MRE11 NCALD LPGAT1 LIMS1 ACVR1
OGN DCTPP1 R3HDM2 GSS RBMX2

Gene set: BRD-K40485332
